Organism: Homo sapiens
Source: Enrichr library LINCS L1000 Chem Pert
Set type: genes differentially expressed after treatment with a drug or compound
Resource: https://clue.io/

Up-regulated or higher (96):
ABI2, ABI3BP, ACO2, ANK2, APOA1, APRT, ARHGAP33, ARHGAP35, ARHGEF17, ASS1, ATP2B1, ATXN2L, BAZ2A, BCL7C, CADM4, CASP6, CBLL1, CCND2, CDC45, CLASP2, CLTB, COCH, COQ8A, CPNE3, CYP2R1,
DAAM2, DECR2, DEFB1, DLGAP2, DOCK6, DPF2, DTNA, EBP, EHD2, EI24, ELP4, EN1, FAM182B, FAM234B, FRS2, HAVCR1, HBB, HINT1, HNRNPA3, HUNK, IER3IP1, IFT122, IGFBP1, IL16, IL22RA1,
INHBE, IPO9, ITCH, ITGB5, JUN, KCND3, KCNS3, KLHL20, KLHL27, LMX1B, MAN2B1, MAPKBP1, NEMP1, NOS2, NPEPL1, NPHP4, NRXN2, ODR4, OTOF, OXA1L, P4HA2, PATJ, PIGF, PNP, POU3F2,
PPFIBP2, PPIA, PPP2R5B, PRDM5, PTPN22, RAD50, REEP4, RPA1, SCRN1, SERPINA6, SFI1, SFN, TAF1A, TALDO1, TBC1D1, URI1, VIPAS39, WASHC3, WNT7A, WSB2, XK

Down-regulated or lower (70):
- FOXG1 (forkhead box G1)
- CLDN5 (claudin 5)
- AP3S2 (adaptor related protein complex 3 subunit sigma 2)
- CARMIL1 (capping protein regulator and myosin 1 linker 1)
- CENPC (centromere protein C)
- SQOR (sulfide quinone oxidoreductase)
- ASPN (asporin)
- AKR1A1 (aldo-keto reductase family 1 member A1)
- AQP1 (aquaporin 1 (Colton blood group))
- ARRB2 (arrestin beta 2)
- DPT (dermatopontin)
- HTATSF1 (HIV-1 Tat specific factor 1)
- RPN1 (ribophorin I)
- ATAD3A (ATPase family AAA domain containing 3A)
- ARFIP2 (ARF interacting protein 2)
- AKIRIN2-AS1
- ITGB3BP (integrin subunit beta 3 binding protein)
- NGRN (neugrin, neurite outgrowth associated)
- DNAJC4 (DnaJ heat shock protein family (Hsp40) member C4)
- CALCRL (calcitonin receptor like receptor)
- LRP10 (LDL receptor related protein 10)
- EHMT1 (euchromatic histone lysine methyltransferase 1)
- HFE (homeostatic iron regulator)
- BOP1 (BOP1 ribosomal biogenesis factor)
- NR1H2 (nuclear receptor subfamily 1 group H member 2)
- HCN2 (hyperpolarization activated cyclic nucleotide gated potassium and sodium channel 2)
- CDH4 (cadherin 4)
- TBC1D9B (TBC1 domain family member 9B)
- ABHD6 (abhydrolase domain containing 6, acylglycerol lipase)
- DVL2 (dishevelled segment polarity protein 2)
- STAT5B (signal transducer and activator of transcription 5B)
- B3GALT1 (beta-1,3-galactosyltransferase 1)
- SH3BP5 (SH3 domain binding protein 5)
- EML3 (EMAP like 3)
- DUSP10 (dual specificity phosphatase 10)
- ADCY2 (adenylate cyclase 2)
- CD28 (CD28 molecule)
- GET1 (guided entry of tail-anchored proteins factor 1)
- HROB (homologous recombination factor with OB-fold)
- ACTN2 (actinin alpha 2)
- CTSS (cathepsin S)
- IKBKE (inhibitor of nuclear factor kappa B kinase subunit epsilon)
- CENPS (centromere protein S)
- BCAR3 (BCAR3 adaptor protein, NSP family member)
- DPYD (dihydropyrimidine dehydrogenase)
- DHRS2 (dehydrogenase/reductase 2)
- CYB5A (cytochrome b5 type A)
- IL1R1 (interleukin 1 receptor type 1)
- AP1M2 (adaptor related protein complex 1 subunit mu 2)
- PRDX6 (peroxiredoxin 6)
- CCL5 (C-C motif chemokine ligand 5)
- CRB1 (crumbs cell polarity complex component 1)
- DEGS1 (delta 4-desaturase, sphingolipid 1)
- CDC14B (cell division cycle 14B)
- NOSIP (nitric oxide synthase interacting protein)
- ZNF451 (zinc finger protein 451)
- GPATCH1 (G-patch domain containing 1)
- GNAS (GNAS complex locus)
- ATP6V1D (ATPase H+ transporting V1 subunit D)
- PHKG2 (phosphorylase kinase catalytic subunit gamma 2)
- HEG1 (heart development protein with EGF like domains 1)
- CHRNG (cholinergic receptor nicotinic gamma subunit)
- EML4 (EMAP like 4)
- ARHGAP25 (Rho GTPase activating protein 25)
- RALA (RAS like proto-oncogene A)
- TIMP2 (TIMP metallopeptidase inhibitor 2)
- ELAVL1 (ELAV like RNA binding protein 1)
- CHRNA3 (cholinergic receptor nicotinic alpha 3 subunit)
- FGF18 (fibroblast growth factor 18)
- FAM149B1 (family with sequence similarity 149 member B1)

Gene set: CPC013 HA1E 6H-BRD-U82589721-10.0
